Organism: Mus musculus
Source: Enrichr library RNAseq Automatic GEO Signatures Mouse
Set type: genes differentially expressed between conditions of a GEO RNA-seq study

Up-regulated or higher (250):
Mef2c, Rpl9-ps6, Iars1, Hk2, Cth, Pla2g4a, Pbk, HIST1H2AP, Mcm10, H2ac23, Gm29609, Ect2, Gm21399, Mthfd1, Ubqln1, Oma1, Atp5mj, Wdr3, Nasp, Ndufs4, H1f3, Dhps, Gsr, Tm4sf1, BC055324,
H2bc8, Snrpe, H2bc4, Gm13624, Anxa5, Etv5, Col16a1, Urod, Mcm6, Zdhhc12, Ahsa1, Gart, Gm10291, Klhdc4, Aimp2, Hsph1, H3c6, Gm7964, Nudt16l1, Ints9, Supt16, Igsf8, Nln, Bub1b, Hspe1,
Acot2, Plk1, Col4a5, Spp1, Gm8991, Rbmxl1, Btf3, Tes, Gmps, Gprc5a, Gm17383, Slc2a1, Atp5f1b, Pdlim1, Zng1, Lonp2, Psmd5, Parpbp, Cox5b, Pgk1-rs7, Col3a1, Tsfm, Gm5148, Pole2, Rps6ka3,
Slc25a13, Erhrt-ps, H3c15, Dmap1, Cks2, Pdhb, Mcm4, Rps13-ps2, Utp20, Gm10146, H2ax, Aars1, Gm14148, Hspd1, Psmc6, Rbm14, Hsp90aa1, Nnt, Pcna-ps2, Fancd2, Ghitm, Rps10-ps2, Akr1c18, Hspa5, Dars1,
Sap18b, Gm14138, Atp6ap2, Ptbp1, Dyrk3, Hspa8, Mtrex, Mnat1, Focad, Ift74, Gm5787, H3c3, Gtf2h2, Apex1, Col10a1, Fkbp3, Ccnb1, Kif11, Nup58, Gmnn, Mrps30, Cog5, Cat, H4c16, Gtf2e2,
Myl6, Exoc2, Gm5844, Psma5, Ccnb1-ps, Esco2, Ccnh, Cpt2, Apoo, Uqcrfs1, Gm8349, Lmnb1, Gm6210, Gm12346, Gm8513, Heatr1, Adh7, Carmil1, Fbln5, Nup93, Psph, Exosc3, H3c1, H2ac10, Gm4750,
Calr, Ddx18, Fscn1, Pak1ip1, Kdm1b, Adk, Tfrc, Mmut, Ubqln2, Rgs2, Hif1a, Kifap3, Zfp369, Nup133, Cd109, Tarbp1, Tmem38b, Gm14117, Scfd1, Gm10705, Rbbp7, Gm4735, Mitd1, Tmem39b, Cct2,
Tnfaip6, Ugt1a6a, Tpp2, Rraga, Gm17150, Gm10053, Hmgcs1, Dld, Gtpbp4, Dnaaf5, Gm4366, Ncoa4, Atp6v1h, Eif2s1, H1f5, Rps23-ps2, 9930111J21Rik1, Hnrnpk, Ctsb, Hmgcr, Ciapin1, Ranbp1, Pls3, Ppihl, Gm13167,
Bpifc, Gm5863, Gm9146, Pa2g4, Gm5940, Shmt2, Gm13316, Mcm5, Dynlt2b, Usp17le, Med4, Olfml3, Prdx1, Gm13310, Ddx39a, Asf1b, Lamb1, Mcm3, Gm8907, H2bc22, Aifm1, Hspa4l, Stat5a, Top2a, Tmed2b,
Mrpl32, Gm14434, Rrm2, H1f4, Tk1, Fetub, Tex30, Gtf3c3, H4c1, Nme7, Gm13493, Rcan2, Trmt61a, Anln, Gm29257, Gm6563, Nqo1, Sdha, Cav2, Ctsl, H3c7, Gm12435, Psmb5, Mb21d2, Gm6368

Down-regulated or lower (250):
Mylk, Slc18b1, Cdr2l, Prpf40b, Syn3, Ssh1, Tnfsfm13, Usp46, Notch4, 5031439G07Rik, Csprs, Ncor1, Rai1, Add2, RP23-325D10.3, Chst2, Ipmk, Ccni, Phpt1, Gas2l1, AC133103.2, Tbc1d22b, Rassf2, Ccm2, Adam19,
Hoxd9, Golga4, Rps27rt, Wdfy1, Gm11425, Trim14, AC132444.6, Onecut2, B4galt6, Foxred2, Mnt, Tcf7l1, Thsd7a, Trp53inp1, Rab8b, Faxc, Egln2, Prr5, Suds3, Mapk8ip3, Rpl35, Podnl1, Cilk1, St3gal4, Gm43302,
Ssbp4, Polm, Espnl, Eif4g2, Rpl30-ps8, Serpina3n, Eif1ad7, Tfdp2, Wwp1, Tmem268, Rgs3, Disp1, Ptprs, Mrip-ps, Nlgn2, Agpat3, Hic1, Bahcc1, Rpl3-ps2, Ppp1r16a, Pard6g, Serpina3g, Thra, Usp2, Apln,
Limk1, Srr, Samd13, Sp110, Adam8, Zfp41, Dab2ip, Cela1, Mindy2, Hoxb9, Nudt3, Ube2h, Cdk19, Gpr153, Gng7, Cbx7, Cacna1g, Csnk1g2, Rapgef3, Szrd1, Mtmr12, Fth1, Kcnj15, Amigo2, Cpeb4,
Sbk1, Selenop, Nyap1, Man1c1, Mppe1, Ccn4, Sh3rf3, Xaf1, Fam53b, Runx1, Eeig1, Smpd3, Lynx1, Gvin2, Zfp1003, Ago1, Rhoq, Dynlt1b, Ctdnep1, Oxr1, Kdm6b, Bag1, Map3k7, Pabpc1, Wbp1l,
Lrrc8a, Pcdhga8, Tspan32, Cox7a2l, Nsmf, B4galt5, GM20388, Mvb12b, Bcl3, Prx, Samd14, Tacc1, St3gal1, Rgl1, Natd1, Tmem184b, Smim1, Cped1, Fam174a, St6galnac6, Castor2, Rpl31-ps8, Zfand3, Sbno2, AC133103.7,
Rpl10-ps6, Gm28661, Pde7a, Ypel2, Eeig2, Pdzd2, Mturn, Rxra, Spred2, Arl5a, Ttyh3, Rtl8b, Syngap1, Sned1, Als2cl, Sp140l1, Havcr2, Rnf26, Lsp1, Gm21988, Ppp1r12c, Ankrd13b, Ddi2, Cacnb1, Man2a2,
AC125149.3, Zfp518a, Kif1c, Irgm2, Ceacam1, Slc48a1, Fgd2, Zmym2, Gbp4, Gm11531, Gvin1, Scara5, Gm28437, Kremen1, Gm7332, Mtrnr2l7, Tnfsf12, Pde6a, Cacnb3, Mras, Gm2619, Furin, Mxd4, Nptxr, Mc1r,
Nudt4, Tbc1d2b, Tle2, Trim2, Gng2, Tcf20, Gm7429, Fam180a, Ctxnd1, Rpl31-ps9, Speg, Vldlr, Gm4332, Cd209c, H2-T10, Gm16580, Lrrc8b, Vps54, Pdzd4, Gm5869, Rps12-ps4, Apol6, Pip5k1c, Ppard, Zfp268,
Tcim, Ube3b, Nrbp2, Zfp652, Jade2, Fbxl16, Rps27a, Gm10231, Plxnd1, Abhd17a, Zmiz2, Pfkfb4, Pde8b, Gm12389, Pygo1, Ulk2, Stk38, Sp140, Rflnb, Pakap, Tgfbr2, Vamp5, Phyhd1, Slc6a8, Gbp6

Set: Ribo-Seq Nih 3T3 Eif4G2 GSE158136 1
Study: GSE158136
